ETV5
Homo sapiens, Harmonizome dataset CM4AI KOLF21J CRISPRi Gene Perturbation Atlas

ets variant 5.  (NCBI Entrez Gene Database, 2119)

Set type: gene perturbation
Association: gene-gene perturbation associations by differential expression of gene A following perturbation of gene B
Measurement: gene expression by RNA-seq

Increased expression (244):
ATP13A4, MS4A4A, CTRC, ALOX15, HEATR9, IL22RA1, PPBP, SCGB3A1, TSGA13, FOXA2, PKP1, HES3, SLC5A7, MAP3K7CL, RS1, SYCP2, NTRK1, CFHR3, TPBGL, GJA5, GJA4, TMPRSS11A, FAM187B, PDE6C, DNAJC5G,
OSGIN1, NCF1, RFPL3, SLC46A2, FAM221B, ABCG4, TMEM72, LRRC10B, LGI1, GMNC, SPINK14, CRYGA, BMP3, PECAM1, SPINT3, HYAL4, PCDHGB3, OR10A4, TMEM171, FOXR1, MBD3L3, BMP8B, ARHGAP36, TYRP1, MUSK,
GIMAP4, SLC39A12, EXOC1L, CCDC9B, STING1, EIF2S3B, GIPC3, ST6GALNAC2, TYROBP, GPR35, VN1R2, BNC1, OR2T8, STX11, PLAAT4, PLAAT2, NOTCH2NLB, CIMAP1D, LOC124903372, SERTM2, MUCL3, UBE2L5, H2AC1, NFILZ, SPATA46,
CBLIF, TBXT, SLC1A7, ABCC11, SLC9A2, APOBEC1, SLAMF1, SCIMP, OR2A12, SCRT2, SIM2, CBLN2, CKM, PCDHA7, PCDHA2, MYOG, GJD2, SLC25A2, MYEOV, GPR37L1, TUBA4B, LRRN4CL, HNF1B, FOXD4L5, GDF6,
ARMC12, C7orf57, CNTFR, HDC, MYL4, DEFB134, ZC3H12D, TG, CMTM5, STAB1, NGB, FGR, ZNF596, MAGEA2B, SI, LY9, DND1, TSPAN19, PHGR1, CHRM4, ADGRF4, SLC7A4, QRFP, ACKR3, DNAJC22,
CCL25, KRTAP5-11, THBD, TIGD3, KAZALD1, TTC9B, WFDC6, WFDC9, FAM177B, COX6A2, NIPAL4, NOX1, DPRX, C2CD4B, ARHGAP20, NIM1K, SHOX2, HAMP, GP2, TP63, HSD17B13, DQX1, BECN2, PRR29, AMIGO3,
CD33, ISLR2, ZC3H11B, SGK2, NLRP9, GALNT5, AOC1, SNAI2, G6PC2, PRDM1, SPAG8, RORC, EPHB3, KRTAP12-2, PRSS22, METTL21C, C10orf105, RP1, PADI4, KCNJ15, SGSH, CASQ2, ADRA1B, RHAG, VCAM1,
ANGPTL5, GRAP2, BANF2, PPFIA1, HPCA, OAS3, SERPINI1, GALNT2, OR56A1, LIN52, PANO1, ST8SIA4, SOWAHD, BRINP2, CCNA1, GABRQ, LILRB3, SFMBT1, MED24, DYNLT2B, MARK1, LMBRD2, PARD3B, JADE2, CWC25,
HSCB, ZNF536, MERTK, PLA2G7, CRIM1, MOG, FBXO33, WHR1, CRADD, KPNA6, DMBX1, LRRN4, TTC7A, GOLGA5, IGFL4, VCX3A, PRRC2C, MKX, HNRNPA0, SOX6, ADAM28, TNFAIP1, MBD2, MAP3K12, CHD9NB,
RASGRP2, GRID2, CAMKV, RPA3, FAM24B, GBE1, ACOT2, PDE6G, SIK1, SP8, PLEKHG3, KCMF1, LRRC69, KLHL2, TRIM23, SAMD3, MUC16, TXNL4B, CEPT1

Decreased expression (96):
HEPHL1, TFPI, EBI3, CCDC27, ROM1, STARD6, SUN3, TMOD4, GPX2, KCNS1, EFCAB3, PROC, C6orf118, MFAP4, PLEKHG7, CEMIP, ITGAM, KLHL10, MYADML2, ITIH4, IP6K3, BTBD19, GDPD3, SCNN1B, USP26,
TMEM236, NPPA, AKAP3, SLC16A4, TMEM184C, APCDD1L, PRDX3, ZNF382, INTS4, PLXDC1, C1QTNF3, CLBA1, PLD6, PPP6C, PRCD, RPS21, ARFRP1, DYNLL1, SLC52A3, RNF125, KMT5A, ADA, CLUH, MRPL14, ZNF101,
HNRNPC, WNT5B, VPS39, NDFIP1, GAS2L3, SRP54, CYP2U1, ZNF614, MYO15A, MYBL1, PTGIS, ZNF347, KPNA3, RXFP1, LAMP2, C19orf73, FAM78A, MEF2B, PCM1, LGALS3, RNF114, P3H2, GANC, KLK1, MRPS25,
CRLF1, TEX9, UFSP2, ANXA4, PTBP3, LPIN1, AP5S1, ADAT1, CDA, SS18, SRP68, STRN4, RPS15, TFRC, ZFP37, PLCXD2, SMAD2, UXT, POM121, RARS1, GALNT1
